Organism: Homo sapiens
Source: Harmonizome dataset Carcinogenome Chemical Perturbation Carcinogenicity Signatures
Set type: small molecule perturbation
Association: gene-small molecule perturbation associations by differential expression of gene following small molecule perturbation
Measurement: gene expression by L1000 assay

Increased expression (16):
COMP ABCC5 CASP2 C2CD2 STAP2 MSRA SOCS2 VAV3 TIMP2 ZNF586 NR1H2 DCUN1D4 MKNK1 SLC25A13 CRELD2 EIF1AY

Decreased expression (16):
KIF14, HSPA8, RGS2, GNAS, ITGAE, DERA, ARFIP2, TM9SF2, NT5DC2, NSDHL, TSPAN3, SRFBP1, ALDH3B1, SMC1A, SEC13, MAGED1

Gene list: CRCGN015_MCF10A.WT.HP_24H:C06
tranilast 11.11 um perturbation at 24 h in MCF10A.WT.HP (Carcinogenome)
